# CRCGN009_HEPG2_24H:M14

Organism: Homo sapiens
Source: Harmonizome dataset Carcinogenome Chemical Perturbation Carcinogenicity Signatures
Set type: small molecule perturbation
Association: gene-small molecule perturbation associations by differential expression of gene following small molecule perturbation
Measurement: gene expression by L1000 assay

[1,1'-biphenyl]-3,3',4,4'-tetramine tetrahydrochloride 10.0 um perturbation at 24 h in HEPG2 (Carcinogenome)

Increased expression (109):
CIAO3 RAI14 AMDHD2 UBQLN2 LPAR2 EPHB2 LCN2 ADRB2 IKZF1 TXNRD1 INPP4B CHMP6 STXBP2 IKBKE HPS4 NUCB2 E2F2 EIF4EBP1 SNAP25 MTHFD2 DOK3 ABCB6 CEP57 APOBEC3F PRSS22
GRM2 A4GALT MAP3K10 MYC MGMT MTSS2 TMEM74B HLA-DRA CNTFR ZNF281 LOC122526780 RCN1 CPLANE2 COL11A2 CRTAP PRR15L DCUN1D4 COMP SH3TC1 ADM2 PJA1 ABHD4 CLDN4 SIRT3 FBXO31
SERPINA4 GJC2 TCL1B ABTB2 PF4 HGFAC ANGPT4 GPT SH2D1A KIF25 MAT1A RCN3 KCNN1 C1QTNF3 KANK2 JADE2 CHRNG S1PR4 PTGES3 AARS1 PAGR1 LRIG3 GPR27 SGTA RHBG
CCNF ALX4 IL23A LYRM4 CYP3A43 UFM1 PLD2 SMCO4 FGF6 MATN4 VWA7 KCNQ4 MATN1 TRPV4 GCNT1 ETNK2 PSMD13 AKAP11 RAG1 LDLRAD4 RAB40C KCNG2 CLDN7 PHKA1 DLX6
HEYL GZMH CD40 GPER1 CNMD SLC13A2 AMBP CRYGC DOT1L

Decreased expression (40):
HERPUD1, CCNB2, TLR4, PCNA, OXA1L, KDM3A, STUB1, LDHD, VAT1, PKIG, YME1L1, CCDC86, ZNF586, HSD17B11, EGF, TXNDC9, SUPV3L1, B3GNT2, TUFT1, APPL2, HSPBAP1, GET1, DDB1, DAB2, EDN1,
PPOX, CDK17, ZNF551, CIAPIN1, STAM, PHLPP1, ZNF35, SLCO4C1, AP1G1, MAPK13, SAP130, VPS37C, CEP112, SPATA7, ZNF394
